Organism: Homo sapiens
Source: Harmonizome dataset CM4AI KOLF21J CRISPRi Gene Perturbation Atlas
Set type: gene perturbation
Association: gene-gene perturbation associations by differential expression of gene A following perturbation of gene B
Measurement: gene expression by RNA-seq

Increased expression (181):
CNGB1, EFCC1, PRSS54, LOXHD1, BLNK, CLEC4G, CDH17, EPX, ENTPD3, SLC25A41, BCAN, LCNL1, FCER1G, PRRX1, ZNF541, MAG, TMEM184A, KLHL34, UGT1A8, UBE2U, SCGB3A1, PRELP, CD274, SPINK4, DUXB,
TMPRSS11A, HLF, CLEC12A, RASL10A, FAM180B, DEGS1, ABCA4, UBE2NL, AVP, GRIN2C, SLC37A2, FAM216B, RFX6, CD69, MS4A15, HAS1, SLC9C2, TAL1, OLFM4, TECTB, PROB1, CCNB3, TMEM132C, ISM2, C15orf62,
KHDC1L, ASB5, SLC25A2, LOC124900192, SLC2A2, MLN, SRGN, SPEM1, BNC1, CLDN16, MCHR1, DERPC, CCN3, C1orf232, TEX53, HTR3E, KL, SOAT2, LIPK, MAGEB3, CALCA, TMEM236, TMCO2, TLR7, TPTE,
PRRT4, KCNT1, SPDYC, PRR4, OSGEP, FGFBP2, LGSN, MOV10L1, PRG4, SPMIP9, ITGAM, PRPH, SIAH3, TAT, IFNL4, TRIM55, TAF7L, TPSB2, WFDC8, S100Z, KCNS1, THTPA, HSD17B13, CST7, EXTL1,
RGSL1, CT55, SVOP, OCM, OR52N5, BHLHA15, TMEM255A, DRC1, ADAM18, KCNA1, MYADML2, C1orf105, NYX, PFN3, LHX5, NOBOX, B4GALNT1, CD200R1, SLC17A8, ITGB2, TMEM132D, NLRP5, ANGPTL5, SLC7A4, SLITRK4,
PIK3R6, LRRC31, HTR4, IL17B, TGM6, CALML6, CCL27, ZNF474, KRTAP13-4, SEC22C, CYP4B1, PCDHGB1, AASDH, CMTM5, LAMA4, ACKR4, C3orf49, CACNA2D4, IGSF23, MPZL2, UTP25, ZNF324B, PSTPIP1, EFCAB14, JADE2,
TES, CCDC191, SOWAHB, ACTR10, ZFAND3, STON1, MAP3K20, RPL11, TIRAP, AHSA1, CCDC137, RCHY1, SSR3, FAS, SNRPD2, RPS23, NTPCR, ZNF28, BCAT2, BTF3, FBXO44, NICOL1, CNBD1, TMEM256, SCD5,
COMMD2, SLC35D4, NFATC2IP, HMBOX1, MRPL58, JSRP1

Decreased expression (100):
- HSD17B3 (hydroxysteroid 17-beta dehydrogenase 3)
- B9D2 (B9 domain containing 2)
- HTRA3 (HtrA serine peptidase 3)
- GRIK4 (glutamate ionotropic receptor kainate type subunit 4)
- GFRA3 (GDNF family receptor alpha 3)
- SOWAHC (sosondowah ankyrin repeat domain family member C)
- VSTM2A (V-set and transmembrane domain containing 2A)
- OSBPL3 (oxysterol binding protein like 3)
- APOB (apolipoprotein B)
- RPUSD1 (RNA pseudouridine synthase domain containing 1)
- FZD9 (frizzled class receptor 9)
- AK2 (adenylate kinase 2)
- TRDN (triadin)
- XIAP (X-linked inhibitor of apoptosis)
- CEBPD (CCAAT enhancer binding protein delta)
- FES (FES proto-oncogene, tyrosine kinase)
- F11 (coagulation factor XI)
- PMP22 (peripheral myelin protein 22)
- EEF1AKMT3 (EEF1A lysine methyltransferase 3)
- VASN (vasorin)
- KLHL35 (kelch like family member 35)
- C1QTNF3 (C1q and TNF related 3)
- CHST8 (carbohydrate sulfotransferase 8)
- OR2A14 (olfactory receptor family 2 subfamily A member 14)
- PSD2 (pleckstrin and Sec7 domain containing 2)
- PRRT1B (proline rich transmembrane protein 1B)
- MATCAP2 (microtubule associated tyrosine carboxypeptidase 2)
- ZNF492 (zinc finger protein 492)
- PRDM12 (PR/SET domain 12)
- BMP8B (bone morphogenetic protein 8b)
- GIPR (gastric inhibitory polypeptide receptor)
- ADAMTS9 (ADAM metallopeptidase with thrombospondin type 1 motif 9)
- MILR1 (mast cell immunoglobulin like receptor 1)
- TSGA10IP (testis specific 10 interacting protein)
- B3GALT2 (beta-1,3-galactosyltransferase 2)
- TRIM17 (tripartite motif containing 17)
- AOC3 (amine oxidase copper containing 3)
- EBF3 (EBF transcription factor 3)
- DYDC1 (DPY30 domain containing 1)
- ANKFN1 (ankyrin repeat and fibronectin type III domain containing 1)
- ALAS2 (5'-aminolevulinate synthase 2)
- ACSM1 (acyl-CoA synthetase medium chain family member 1)
- PCDHA13 (protocadherin alpha 13)
- SCNN1D (sodium channel epithelial 1 subunit delta)
- TRIM44 (TRIM family member 44)
- ZNF331 (zinc finger protein 331)
- SPIN2A (spindlin family member 2A)
- UBR1 (ubiquitin protein ligase E3 component n-recognin 1)
- MIER1 (MIER1 transcriptional regulator)
- KIF19 (kinesin family member 19)
- ARHGAP11A (Rho GTPase activating protein 11A)
- LRRC14 (leucine rich repeat containing 14)
- GNE (glucosamine (UDP-N-acetyl)-2-epimerase/N-acetylmannosamine kinase)
- ENPP3 (ectonucleotide pyrophosphatase/phosphodiesterase 3)
- C1orf115 (chromosome 1 open reading frame 115)
- FGF16 (fibroblast growth factor 16)
- ARRDC2 (arrestin domain containing 2)
- INIP (INTS3 and NABP interacting protein)
- PDHX (pyruvate dehydrogenase complex component X)
- ATP8B2 (ATPase phospholipid transporting 8B2)
- MON2 (MON2 regulator of endosome-to-Golgi trafficking)
- PARP4 (poly(ADP-ribose) polymerase family member 4)
- UBALD1 (UBA like domain containing 1)
- PPARD (peroxisome proliferator activated receptor delta)
- HACL2 (2-hydroxyacyl-CoA lyase 2)
- RINL (Ras and Rab interactor like)
- SHFL (shiftless antiviral inhibitor of ribosomal frameshifting)
- HECTD4 (HECT domain E3 ubiquitin protein ligase 4)
- GTF2F2 (general transcription factor IIF subunit 2)
- LGR5 (leucine rich repeat containing G protein-coupled receptor 5)
- TGFBI (transforming growth factor beta induced)
- MYH3 (myosin heavy chain 3)
- PTPRD (protein tyrosine phosphatase receptor type D)
- HECTD1 (HECT domain E3 ubiquitin protein ligase 1)
- CPED1 (cadherin like and PC-esterase domain containing 1)
- GFPT1 (glutamine--fructose-6-phosphate transaminase 1)
- SRGAP1 (SLIT-ROBO Rho GTPase activating protein 1)
- CFAP57 (cilia and flagella associated protein 57)
- VTI1A (vesicle transport through interaction with t-SNAREs 1A)
- POLR1A (RNA polymerase I subunit A)
- NIBAN1 (niban apoptosis regulator 1)
- PKHD1 (PKHD1 ciliary IPT domain containing fibrocystin/polyductin)
- L3MBTL1 (L3MBTL histone methyl-lysine binding protein 1)
- ANKRD24 (ankyrin repeat domain 24)
- DCHS2 (dachsous cadherin-related 2)
- FOS (Fos proto-oncogene, AP-1 transcription factor subunit)
- PRSS27 (serine protease 27)
- RHOJ (ras homolog family member J)
- FGF19 (fibroblast growth factor 19)
- PDXK (pyridoxal kinase)
- PLCB3 (phospholipase C beta 3)
- UBN1 (ubinuclein 1)
- CDK17 (cyclin dependent kinase 17)
- ARHGEF35 (Rho guanine nucleotide exchange factor 35)
- SMPDL3B (sphingomyelin phosphodiesterase acid like 3B)
- XRRA1 (X-ray radiation resistance associated 1)
- ZNF623 (zinc finger protein 623)
- GPN2 (GPN-loop GTPase 2)
- CCDC86 (coiled-coil domain containing 86)
- MARVELD3 (MARVEL domain containing 3)

Gene set: SOX7
SRY (sex determining region Y)-box 7. This gene encodes a member of the SOX (SRY-related HMG-box) family of transcription factors involved in the regulation of embryonic development and in the determination of the cell fate. The encoded protein may act as a transcriptional regulator after forming a protein complex with other proteins. The protein may play a role in tumorigenesis. A similar protein in mice is involved in the regulation of the wingless-type MMTV integration site family (Wnt) pathway. [provided by RefSeq, Jul 2008] (NCBI Entrez Gene Database, 83595)
